Organism: Mus musculus
Source: Enrichr library RNAseq Automatic GEO Signatures Mouse
Set type: genes differentially expressed between conditions of a GEO RNA-seq study

Up-regulated or higher (250):
Serpine2, Hmgn2-ps, Gab2, Sncg, S100a11, Serpinb6a, Rnf122, Mtr, Peg3, Peg10, Adgrb3, Dcbld2, Rasa2, Sptlc2, Emp1, Ctnnbip1, Oaf, Rhoc, Slc4a7, Slc37a2, Psg16, Tsc22d2, Cep41, Prelp, Kiss1r,
Flnb, Stim2, Nap1l1, Map7d1, Aen, Klf6, Cog2, Morf4l2, Sptbn1, Adamts4, AC182748.3, Prrg3, Sfrp5, Rpl19-ps11, Lama4, Pan3, Gnai1, Smoc1, Rbp7, Tgm2, Duoxa1, Lgals1, Slc39a7, Mdfic, Armcx4,
Utrn, Mroh2a, Enho, Zbtb14, Crtac1, Abat, Tnip1, Apol6, Ffar2, Cfb, Bmp3, Gltp, Frmd4a, Anxa2, Fgf10, Cachd1, Jup, Cyb5r2, Tpm3, Ehd3, Psd3, Creb3l2, Pdzd2, Lpgat1, Tnfrsf12a,
Btc, Zfp655, C9orf72, Ccdc167, Trpv2, Ccl6, Rgl1, Hspg2, Heg1, Prr32, Traip, Calu, Ric3, Gm11960, Cerk, Gmfb, Ctps1, Copg2, Ivns1abp, Gimap3, Fabp12, Palmd, Mid1, Tdrp, Enc1,
Cd59a, Tm6sf1, Cd44, Col12a1, Uap1, Dusp8, Npr3, Fzd4, Fads3, Svep1, Ubd, P3h2, Fam20c, Pde7a, Htra3, Pik3r3, Fsd1l, Hspa12a, Odc1, Kcnj15, Mfge8, Serpinf1, Pf4, Fam53b, Slc39a13,
Ung, Yif1a, E2f1, Slc25a25, Pdlim1, Rarres2, Hspa5, Dglucy, Adamts9, Dnajb13, Tubb2b, Ehd1, Cxcl9, Mast4, Angptl4, Mycbp2, Cdsn, Rasl11b, Mpp7, Map9, Cdkl2, Nav1, Ggct, Rras2, Fcna,
Ahnak, Fsd2, Ddah1, Sparc, Armcx1, Tjp2, Pcolce2, Dst, Sec22b, Dysf, Icos, Gvin-ps2, Vsir, Cdkn1a, Uba5, Notch4, Fbln2, Anxa5, Cacna1e, Thbs1, Parp3, Pdrg1, Pkp2, Mmp9, Ccser2,
Ptchd4, Itih5, Akap12, Amz1, Cdr2, Ssh1, Srpx2, Krt79, Gpc1, Brip1, Klf14, Itga7, 4930486L24Rik, Plod3, Slc6a13, Myl4, Fgf13, Nnat, Sod3, Tspan6, Jpt2, Naaa, Hivep3, Tmem106a, Rnf123,
Akap5, Trarg1, Dusp3, Sgms2, Lta4h, Prss57, Irs2, Tmem140, Tmem39a, Rock2, Cmss1, Fam114a1, Plin4, S100a6, Klhdc8b, Lrrc17, Fmr1, Cdk1, Vgll3, Mest, Tuba1a, Lep, Col4a2, Slc22a2, Ap2a2,
Mall, Map4, Trim30b, Nedd9, Ms4a7, Zim1, Hilpda, Prps1, Rtl8a, Mthfd2, Cldn5, Rasgrf2, Slc16a10, Cdh13, Elp6, Trib3, Rad18, Tpm4, Erdr1x, Lhfpl2, Pik3ap1, Ulk2, Mtcl2, Irak2, Mta3

Down-regulated or lower (250):
Sparcl1 Bcat2 Orai3 Hoxa11 Mlx Zfp30 Cat Greb1 Cyp2e1 Clptm1 Chpt1 Nrn1 Cmya5 Aldh4a1 Aldh3b3 Egln3 Arhgap24 Ftl1 Sult1a1 Gsta4 Ralgapa2 Des Aldh2 L3hypdh Agt
Glul Rrp8 Suclg2 Dcaf6 Ces1f Maob Nudt12 Tmem59 Sephs2 Mpc1 Prpf19 Dgcr6 Gucy1a1 Isyna1 Eri2 Eci1 Gpx3 Poc1b Acsm3 Fxyd3 Apoc3 Usp20 Msh4 Fn3krp Necab1
Il17ra Elovl6 Bhlhe41 Mpc2 Pdxk Olfml2a Rgs7bp Slmap Csad Ptn Sfxn2 Pappa Lum Fam110c Klhl23 Acp6 Myh11 Bche Stard10 Ncam1 Pin4-ps Traf4 Vps13a Serpina3k Ccni
Trhde Zan Csrp2 Mlxipl Btbd19 D16Ertd472e Unc93a Pyurf Pln Cyp7b1 Hmg20b Mertk Tspan13 Mrps7 Ddx27 Retn Mup9 Gprasp2 Wfdc21 Aacs Snw1 Tmt1a Inmt Fads1 Lmod1
Rgs2 Dhrs7l Mylk Mdh1 Ano1 Nudt7 Rffl Ptrh2 Ptger3 Msh6 Irf4 Id2 Flrt1 Tnfrsf19 Ckm Cldn10 Cdh2 Fxn Chl1 Tpm2 Cdo1 Cpxm1 Usp2 Ppp1r1a Cldn22
Klf9 Dis3l Mup11 Pigp Gpm6b Scyl3 Ptms Rmnd1 Pfkl Fbxo31 Gstz1 Dpyd Klf15 Zc3h8 Gm14326 Fn3k Nrgn Cfd Zfp968 Rnf24 Slit2 Fbln1 Hoxc9 Ddx41 Mboat2
Klf13 Mxra8 Sgpl1 Lrmda RP23-74O12.6 Gsta3 GM20678 Adgrg2 Mterf4 Cs Cpe Cnst B3galt1 Slc25a12 Nfic Cox20 Slc16a2 Ppih Angpt1 Cadm1 Cisd3 Cgnl1 Cd34 Cul4b Gata6
Tprkb Rhbg Pnp Pcdh18 Ccdc163 Kdsr Bbof1 Zfhx3 Ces1d Pnma8b Mgst1 Gnat1 Irak1bp1 Acy3 mt-Nd3 Slc7a2 Sycp3 Npy1r Zfp799 A530016L24Rik Smim1 Entpd5 Hddc2 Dkc1 Rorc
Fndc5 Rabep2 Sec14l1 Fgl2 Hsd17b10 Tmem38a Lrtm1 Apoc2 Nampt Slc27a1 Abhd6 Gm21972 Acadsb Slc16a9 B3gnt8 Pcca Ube2c C3 Slc22a23 Svil Rpl19 Mup-ps17 AI464131 Pcp4l1 Naip5
Enah Apoc1 Enpp2 Trim12a Zfp503 Ugp2 Sfxn1 Fbxo32 Ifi211 Slc36a2 Fst Eif4e3 Irag1 Ptgr3 Acaca Lsm11 Trp53rka Ngfr Lcn2 Mpzl2 Kcmf1 Shox2 C1rl Plod2 Plscr4

Gene set: Transciptional Gonadal Peri-Uterine Pregnant GSE117112 1
Study: GSE117112
